Organism: Mus musculus
Source: Enrichr library HDSigDB Mouse 2021
Set type: gene signatures collected for Huntington's disease research
Resource: https://www.hdinhd.org/

Genes (24):
- Cpsf4l (cleavage and polyadenylation specific factor 4-like)
- Cabp2 (calcium binding protein 2)
- Col23a1 (collagen, type XXIII, alpha 1)
- Gprc5b (G protein-coupled receptor, family C, group 5, member B)
- Fxn (frataxin)
- Etnppl (ethanolamine phosphate phospholyase)
- Ivd (isovaleryl coenzyme A dehydrogenase)
- Aldh1l1 (aldehyde dehydrogenase 1 family, member L1)
- Casp1 (caspase 1)
- Atp13a4 (ATPase type 13A4)
- Rab31 (RAB31, member RAS oncogene family)
- Dpp3 (dipeptidylpeptidase 3)
- Dpy30 (dpy-30, histone methyltransferase complex regulatory subunit)
- Sema5a (sema domain, seven thrombospondin repeats (type 1 and type 1-like), transmembrane domain (TM) and short cytoplasmic domain, (semaphorin) 5A)
- Wnt7b (WNT family member 7B)
- Vcam1 (vascular cell adhesion molecule 1)
- Tnc (tenascin C)
- Rhobtb2 (Rho-related BTB domain containing 2)
- Rida (reactive intermediate imine deaminase A homolog)
- Snx4 (sorting nexin 4)
- Laptm5 (lysosomal-associated protein transmembrane 5)
- Slc1a2 (solute carrier family 1 (glial high affinity glutamate transporter), member 2)
- Cyb5r3 (cytochrome b5 reductase 3)
- Slc38a5 (solute carrier family 38, member 5)

Set: Genes Changed In Cerebellum Of Dox Treated FRDAkd Mice At 20 Wk GSE98790
Study: GSE98790
